LJP007 HEPG2 24H-doramapimod-0.37
Homo sapiens, Enrichr library LINCS L1000 Chem Pert

Set type: genes differentially expressed after treatment with a drug or compound
Resource: https://clue.io/

Up-regulated or higher (23):
- ADCY9 (adenylate cyclase 9)
- GALNT10 (polypeptide N-acetylgalactosaminyltransferase 10)
- CCND2 (cyclin D2)
- SLC39A6 (solute carrier family 39 member 6)
- S100A4 (S100 calcium binding protein A4)
- TAGLN (transgelin)
- CLEC11A (C-type lectin domain containing 11A)
- SLPI (secretory leukocyte peptidase inhibitor)
- STC1 (stanniocalcin 1)
- CCN2 (cellular communication network factor 2)
- CEMIP (cell migration inducing hyaluronidase 1)
- ESR1 (estrogen receptor 1)
- KRT14 (keratin 14)
- HLA-DQB1 (major histocompatibility complex, class II, DQ beta 1)
- PYCARD (PYD and CARD domain containing)
- PKP2 (plakophilin 2)
- PSMB8 (proteasome 20S subunit beta 8)
- CDH11 (cadherin 11)
- DPYSL2 (dihydropyrimidinase like 2)
- KLF5 (KLF transcription factor 5)
- TFF3 (trefoil factor 3)
- ALDH2 (aldehyde dehydrogenase 2 family member)
- PPFIBP1 (PPFIB scaffold protein 1)

Down-regulated or lower (34):
- ACKR3 (atypical chemokine receptor 3)
- AKT3 (AKT serine/threonine kinase 3)
- AQP1 (aquaporin 1 (Colton blood group))
- BACE2 (beta-secretase 2)
- C5AR1 (complement C5a receptor 1)
- CD44 (CD44 molecule (IN blood group))
- CLIC3 (CLIC family member 3)
- COL9A3 (collagen type IX alpha 3 chain)
- EPB41L3 (erythrocyte membrane protein band 4.1 like 3)
- GATA3 (GATA binding protein 3)
- GATM (glycine amidinotransferase)
- GNAS (GNAS complex locus)
- GOLGA8A (golgin A8 family member A)
- HOPX (HOP homeobox)
- KCNJ16 (potassium inwardly rectifying channel subfamily J member 16)
- KRT7 (keratin 7)
- LAPTM4B (lysosomal protein transmembrane 4 beta)
- LHX2 (LIM homeobox 2)
- MAGEA3 (MAGE family member A3)
- MAGEA6 (MAGE family member A6)
- MAL (mal, T cell differentiation protein (MAL blood group))
- NEFL (neurofilament light chain)
- PLBD1 (phospholipase B domain containing 1)
- PLOD2 (procollagen-lysine,2-oxoglutarate 5-dioxygenase 2)
- RHOQ (ras homolog family member Q)
- S100A10 (S100 calcium binding protein A10)
- S100B (S100 calcium binding protein B)
- SERPINB2 (serpin family B member 2)
- SOX11 (SRY-box transcription factor 11)
- TF (transferrin)
- TFAP2B (transcription factor AP-2 beta)
- TMSB15A (thymosin beta 15A)
- UCHL1 (ubiquitin C-terminal hydrolase L1)
- VIM (vimentin)
